Organism: Homo sapiens
Source: Harmonizome dataset Tahoe Therapeutics Tahoe 100M Perturbation Atlas
Set type: drug perturbation
Association: gene-drug perturbation associations by differential expression of gene following drug perturbation
Measurement: gene expression by RNA-seq

Increased expression (100):
- HSP90AB1 (heat shock protein 90 alpha family class B member 1)
- EEF2 (eukaryotic translation elongation factor 2)
- NFKBIA (NFKB inhibitor alpha)
- SPAG9 (sperm associated antigen 9)
- GAPDH (glyceraldehyde-3-phosphate dehydrogenase)
- PABPC1 (poly(A) binding protein cytoplasmic 1)
- RPL5 (ribosomal protein L5)
- RPS12 (ribosomal protein S12)
- CALR (calreticulin)
- RPL3 (ribosomal protein L3)
- FN1 (fibronectin 1)
- MYH9 (myosin heavy chain 9)
- P4HA1 (prolyl 4-hydroxylase subunit alpha 1)
- RPL23 (ribosomal protein L23)
- SET (SET nuclear proto-oncogene)
- MYO10 (myosin X)
- AKAP9 (A-kinase anchoring protein 9)
- BIRC6 (baculoviral IAP repeat containing 6)
- ERO1A (endoplasmic reticulum oxidoreductase 1 alpha)
- B2M (beta-2-microglobulin)
- RPS4X (ribosomal protein S4 X-linked)
- SPTBN1 (spectrin beta, non-erythrocytic 1)
- STAT3 (signal transducer and activator of transcription 3)
- KMT2C (lysine methyltransferase 2C)
- PRRC2C (proline rich coiled-coil 2C)
- LOC112694756 (uncharaterized LOC112694756)
- NDRG1 (N-myc downstream regulated 1)
- PTP4A2 (protein tyrosine phosphatase 4A2)
- RAI1 (retinoic acid induced 1)
- VMP1 (vacuole membrane protein 1)
- NPM1 (nucleophosmin 1)
- FOXG1 (forkhead box G1)
- NACA (nascent polypeptide associated complex subunit alpha)
- DSTN (destrin, actin depolymerizing factor)
- ERRFI1 (ERBB receptor feedback inhibitor 1)
- IGF2BP3 (insulin like growth factor 2 mRNA binding protein 3)
- PDIA4 (protein disulfide isomerase family A member 4)
- H1-4 (H1.4 linker histone, cluster member)
- SLK (STE20 like kinase)
- TBC1D12 (TBC1 domain family member 12)
- RPL37A (ribosomal protein L37a)
- EEF1G (eukaryotic translation elongation factor 1 gamma)
- ASPH (aspartate beta-hydroxylase)
- EEF1A1 (eukaryotic translation elongation factor 1 alpha 1)
- LPCAT1 (lysophosphatidylcholine acyltransferase 1)
- HNRNPA3 (heterogeneous nuclear ribonucleoprotein A3)
- DDIT4 (DNA damage inducible transcript 4)
- BHLHE40 (basic helix-loop-helix family member e40)
- APP (amyloid beta precursor protein)
- CAPZA2 (capping actin protein of muscle Z-line subunit alpha 2)
- NAMPT (nicotinamide phosphoribosyltransferase)
- DDX3X (DEAD-box helicase 3 X-linked)
- PLOD2 (procollagen-lysine,2-oxoglutarate 5-dioxygenase 2)
- PDIA6 (protein disulfide isomerase family A member 6)
- PKM (pyruvate kinase M1/2)
- RPL26 (ribosomal protein L26)
- PAPOLA (poly(A) polymerase alpha)
- SSRP1 (structure specific recognition protein 1)
- TMED9 (transmembrane p24 trafficking protein 9)
- PPP4R1 (protein phosphatase 4 regulatory subunit 1)
- FLNB (filamin B)
- ENO1 (enolase 1)
- PNISR (PNN interacting serine and arginine rich protein)
- PCBP2 (poly(rC) binding protein 2)
- CCT7 (chaperonin containing TCP1 subunit 7)
- DNAJC21 (DnaJ heat shock protein family (Hsp40) member C21)
- COX6C (cytochrome c oxidase subunit 6C)
- NSUN6 (NOP2/Sun RNA methyltransferase 6)
- PICALM (phosphatidylinositol binding clathrin assembly protein)
- HNRNPH3 (heterogeneous nuclear ribonucleoprotein H3)
- MAP4K4 (mitogen-activated protein kinase kinase kinase kinase 4)
- RBPJ (recombination signal binding protein for immunoglobulin kappa J region)
- SEMA3E (semaphorin 3E)
- NBAS (NBAS subunit of NRZ tethering complex)
- MB21D2 (Mab-21 domain containing 2)
- RPS26 (ribosomal protein S26)
- EIF4H (eukaryotic translation initiation factor 4H)
- CSDE1 (cold shock domain containing E1)
- PGK1 (phosphoglycerate kinase 1)
- RAB6A (RAB6A, member RAS oncogene family)
- SVIL (supervillin)
- MCL1 (MCL1 apoptosis regulator, BCL2 family member)
- UPP1 (uridine phosphorylase 1)
- SERINC3 (serine incorporator 3)
- PTMA (prothymosin alpha)
- TAPBP (TAP binding protein)
- HSPD1 (heat shock protein family D (Hsp60) member 1)
- DTNA (dystrobrevin alpha)
- MSN (moesin)
- YBX1 (Y-box binding protein 1)
- MORF4L2 (mortality factor 4 like 2)
- NONO (non-POU domain containing octamer binding)
- NTM (neurotrimin)
- CANX (calnexin)
- RPS27A (ribosomal protein S27a)
- ANXA5 (annexin A5)
- TPI1 (triosephosphate isomerase 1)
- SCN9A (sodium voltage-gated channel alpha subunit 9)
- USP34 (ubiquitin specific peptidase 34)
- INSIG2 (insulin induced gene 2)

Decreased expression (100):
- ERBB4 (erb-b2 receptor tyrosine kinase 4)
- CDH6 (cadherin 6)
- IMMP2L (inner mitochondrial membrane peptidase subunit 2)
- COL11A1 (collagen type XI alpha 1 chain)
- PCDH9 (protocadherin 9)
- ADGRL2 (adhesion G protein-coupled receptor L2)
- HSPA5 (heat shock protein family A (Hsp70) member 5)
- RBMS3 (RNA binding motif single stranded interacting protein 3)
- CADM2 (cell adhesion molecule 2)
- HSP90AA1 (heat shock protein 90 alpha family class A member 1)
- CDH10 (cadherin 10)
- GPC3 (glypican 3)
- TRPS1 (transcriptional repressor GATA binding 1)
- MARCKS (myristoylated alanine rich protein kinase C substrate)
- TOP2A (DNA topoisomerase II alpha)
- ACTG1 (actin gamma 1)
- NUCKS1 (nuclear casein kinase and cyclin dependent kinase substrate 1)
- BACH2 (BACH transcriptional regulator 2)
- THBS1 (thrombospondin 1)
- HS3ST5 (heparan sulfate-glucosamine 3-sulfotransferase 5)
- ZFAND3 (zinc finger AN1-type containing 3)
- MKI67 (marker of proliferation Ki-67)
- GNAS (GNAS complex locus)
- G2E3 (G2/M-phase specific E3 ubiquitin protein ligase)
- PCLO (piccolo presynaptic cytomatrix protein)
- PUM1 (pumilio RNA binding family member 1)
- PRKD1 (protein kinase D1)
- MEIS2 (Meis homeobox 2)
- PLPP1 (phospholipid phosphatase 1)
- IGF1R (insulin like growth factor 1 receptor)
- CDH19 (cadherin 19)
- FAM171B (family with sequence similarity 171 member B)
- MRPS30 (mitochondrial ribosomal protein S30)
- TENM3 (teneurin transmembrane protein 3)
- STAG2 (STAG2 cohesin complex component)
- VIM (vimentin)
- ADGRL3 (adhesion G protein-coupled receptor L3)
- GALNTL6 (polypeptide N-acetylgalactosaminyltransferase like 6)
- SLIT2 (slit guidance ligand 2)
- PEG10 (paternally expressed 10)
- YWHAZ (tyrosine 3-monooxygenase/tryptophan 5-monooxygenase activation protein zeta)
- MARCHF6 (membrane associated ring-CH-type finger 6)
- YWHAB (tyrosine 3-monooxygenase/tryptophan 5-monooxygenase activation protein beta)
- ARL6IP1 (ARL6 interacting reticulophagy regulator 1)
- BMPR2 (bone morphogenetic protein receptor type 2)
- TNRC6B (trinucleotide repeat containing adaptor 6B)
- RAD21 (RAD21 cohesin complex component)
- ADGRV1 (adhesion G protein-coupled receptor V1)
- NPAS3 (neuronal PAS domain protein 3)
- DEK (DEK proto-oncogene)
- FOXP2 (forkhead box P2)
- SF3B2 (splicing factor 3b subunit 2)
- COL5A2 (collagen type V alpha 2 chain)
- PRTG (protogenin)
- RTN4 (reticulon 4)
- NRG1 (neuregulin 1)
- MYL12B (myosin light chain 12B)
- HMGB2 (high mobility group box 2)
- RPS16 (ribosomal protein S16)
- LRRC4C (leucine rich repeat containing 4C)
- NUSAP1 (nucleolar and spindle associated protein 1)
- RLF (RLF zinc finger)
- RASAL2 (RAS protein activator like 2)
- GULP1 (GULP PTB domain containing engulfment adaptor 1)
- RAD51B (RAD51 paralog B)
- HNRNPU (heterogeneous nuclear ribonucleoprotein U)
- NIPBL (NIPBL cohesin loading factor)
- TOX (thymocyte selection associated high mobility group box)
- ENAH (ENAH actin regulator)
- ANK2 (ankyrin 2)
- RAPGEF2 (Rap guanine nucleotide exchange factor 2)
- TMSB10 (thymosin beta 10)
- EIF4G2 (eukaryotic translation initiation factor 4 gamma 2)
- BAZ2A (bromodomain adjacent to zinc finger domain 2A)
- HSPB1 (heat shock protein family B (small) member 1)
- PARD3B (par-3 family cell polarity regulator beta)
- ASH1L (ASH1 like histone lysine methyltransferase)
- HMGB1 (high mobility group box 1)
- SMCHD1 (structural maintenance of chromosomes flexible hinge domain containing 1)
- SHROOM3 (shroom family member 3)
- RBM39 (RNA binding motif protein 39)
- CSMD3 (CUB and Sushi multiple domains 3)
- CAVIN1 (caveolae associated protein 1)
- CKAP2 (cytoskeleton associated protein 2)
- CSE1L (chromosome segregation 1 like)
- CXADR (CXADR cell adhesion molecule)
- STRN3 (striatin 3)
- NCAM2 (neural cell adhesion molecule 2)
- DYRK1A (dual specificity tyrosine phosphorylation regulated kinase 1A)
- ZFHX4 (zinc finger homeobox 4)
- CCNA2 (cyclin A2)
- NOP58 (NOP58 ribonucleoprotein)
- HCN1 (hyperpolarization activated cyclic nucleotide gated potassium channel 1)
- METAP2 (methionyl aminopeptidase 2)
- TFRC (transferrin receptor)
- PBX3 (PBX homeobox 3)
- SOX5 (SRY-box transcription factor 5)
- USP9X (ubiquitin specific peptidase 9 X-linked)
- ATAD2 (ATPase family AAA domain containing 2)
- ECT2 (epithelial cell transforming 2)

Gene set: Malotilate_NCI-H661
Malotilate perturbation in NCI-H661 cell line (Tahoe Therapeutics)
